Gene set: CPC006 A673 6H-BRD-K81473043-0.35
Species: Homo sapiens
Database: Enrichr library LINCS L1000 Chem Pert
Set type: genes differentially expressed after treatment with a drug or compound
Resource: https://clue.io/

Up-regulated or higher (152):
CLPP, EIF5A, BSPRY, BRIX1, PLXNB1, MYO1F, KIF15, LBP, SLC3A2, ENSA, CLU, ADRA1A, PMP22, AAK1, SLC22A1, COL11A2, SPN, CLN5, AGAP2, HHEX, PODXL, NXT1, CDKN2A, ZWILCH, CCNC,
SSTR3, PKLR, AP1S1, SLC38A6, HDGFL3, RREB1, DICER1, TNPO2, NEU2, RPL18, STX1A, EVX1, RAP2A, RPL31, CAPN9, PPP2R5D, ADGRB1, CHML, GOLGB1, CEP68, MIA2, MELK, ATP13A1, ZSCAN5A, PLP1,
CNPPD1, AK2, CUL4B, CRTC3, SLC38A7, ZWINT, HNF4A, RFPL2, ERC2, ARHGAP26, GNL3L, ZSWIM1, IGHM, NRSN2, DDX4, RIMS2, PWP1, RNASEH2A, BAZ2A, AKAP9, PTPN6, ZNF83, NPEPL1, NUDT7, SLC30A10,
GOSR1, PRX, SERPINB13, CCL18, HBB, CFAP68, FLNA, NPBWR2, PLS3, ERBB3, GLUL, CDK19, PAPPA2, CD8A, DNTTIP2, SIKE1, CA5BP1, INVS, BAHD1, ADAM28, SPPL2B, RPA1, PTPN21, ZNF287, IDUA,
LDLR, NRP2, ELK1, HSP90B1, APMAP, ZNHIT3, CRB1, NALF2, REEP4, AGPAT5, NRTN, ZNF586, PIGV, FLT1, PSORS1C2, ASMTL, IL16, STIMATE, ZNF783, C14orf93, DYNC1LI2, GAS2, CEP290, ZXDC, TMEM80,
PLXNA1, RFX1, CLEC7A, PLXDC1, HSPH1, REX1BD, AFF1, RAB11FIP2, L1CAM, ZNF821, ATP2C1, CD86, ZNHIT2, NREP, DMD, HEY1, FBXW10B, CCR3, HNRNPH2, EIF4B, PGGHG, SPINK2, PHGDH, UBE2L6, MMP1,
POLR3F, HK2

Down-regulated or lower (65):
- KIF22 (kinesin family member 22)
- NR3C1 (nuclear receptor subfamily 3 group C member 1)
- NR0B2 (nuclear receptor subfamily 0 group B member 2)
- ZMYM2 (zinc finger MYM-type containing 2)
- ELK4 (ETS transcription factor ELK4)
- PRPF18 (pre-mRNA processing factor 18)
- PTPA (protein phosphatase 2 phosphatase activator)
- DAP (death associated protein)
- KLK13 (kallikrein related peptidase 13)
- CXCL2 (C-X-C motif chemokine ligand 2)
- PMM2 (phosphomannomutase 2)
- MPP3 (MAGUK p55 scaffold protein 3)
- BRCA2 (BRCA2 DNA repair associated)
- CD24 (CD24 molecule)
- LHX1 (LIM homeobox 1)
- CREB1 (cAMP responsive element binding protein 1)
- ADRB3 (adrenoceptor beta 3)
- CENPS (centromere protein S)
- VPS26C (VPS26 endosomal protein sorting factor C)
- GAS8-AS1 (GAS8 antisense RNA 1)
- PTPRK (protein tyrosine phosphatase receptor type K)
- SEC22B (SEC22 homolog B, vesicle trafficking protein)
- BLM (BLM RecQ like helicase)
- SLC27A3 (solute carrier family 27 member 3)
- AOAH (acyloxyacyl hydrolase)
- CMAS (cytidine monophosphate N-acetylneuraminic acid synthetase)
- ADCK2 (aarF domain containing kinase 2)
- DLEC1 (DLEC1 cilia and flagella associated protein)
- DTNB (dystrobrevin beta)
- LDAH (lipid droplet associated hydrolase)
- ECPAS (Ecm29 proteasome adaptor and scaffold)
- DHRS12 (dehydrogenase/reductase 12)
- NR0B1 (nuclear receptor subfamily 0 group B member 1)
- ANK2 (ankyrin 2)
- BTBD3 (BTB domain containing 3)
- ANK1 (ankyrin 1)
- CCDC81 (coiled-coil domain containing 81)
- ITGB4 (integrin subunit beta 4)
- IVD (isovaleryl-CoA dehydrogenase)
- DDX10 (DEAD-box helicase 10)
- COMMD8 (COMM domain containing 8)
- APLNR (apelin receptor)
- FEZ2 (fasciculation and elongation protein zeta 2)
- MTCL1 (microtubule crosslinking factor 1)
- NPR2 (natriuretic peptide receptor 2)
- SYCP1 (synaptonemal complex protein 1)
- RAB3GAP2 (RAB3 GTPase activating non-catalytic protein subunit 2)
- ACSF2 (acyl-CoA synthetase family member 2)
- APAF1 (apoptotic peptidase activating factor 1)
- CALY (calcyon neuron specific vesicular protein)
- TGM4 (transglutaminase 4)
- CCR9 (C-C motif chemokine receptor 9)
- ERBB2 (erb-b2 receptor tyrosine kinase 2)
- HCG4 (HLA complex group 4)
- COPS8 (COP9 signalosome subunit 8)
- COPS7B (COP9 signalosome subunit 7B)
- MAGI1 (membrane associated guanylate kinase, WW and PDZ domain containing 1)
- DCUN1D4 (defective in cullin neddylation 1 domain containing 4)
- DDX27 (DEAD-box helicase 27)
- ASGR2 (asialoglycoprotein receptor 2)
- SEC63 (SEC63 protein translocation regulator)
- OAS1 (2'-5'-oligoadenylate synthetase 1)
- STK38 (serine/threonine kinase 38)
- IL13RA1 (interleukin 13 receptor subunit alpha 1)
- CCNF (cyclin F)
